Organism: Mus musculus
Source: Enrichr library RNAseq Automatic GEO Signatures Mouse
Set type: genes differentially expressed between conditions of a GEO RNA-seq study

Up-regulated or higher (249):
1500009L16Rik, Aacs, Abca2, Abra, Acer2, Acvrl1, Adam8, Adamts1, Adamtsl5, Adgrg1, Adgrl4, Aff4, Agap2, Ahsa2, Alas2, Alkal2, Alpk2, Alpk3, Ankrd1, Ankrd23, Aopep, Apold1, Aqp8, Atf4, Atp7a,
Atxn2, AW822252, Bag3, Baiap2l1, Bcl10, Bex1, Btg2, Ccnl1, Cdk2ap1rt, Cdv3, Cerk, Chac1, Chd7, Chrnb1, Clec2d, Clec4d, Clec4e, Clec4n, Clic5, Clip1, Cnksr1, Col4a1, Col4a2, Cpeb4, Cpxm2,
Csrnp1, Cyp1a1, Cytip, Dennd3, Depp1, Dmxl2, Dnaja4, Dnajb13, Dnajb2, Dnajb5, Dpm1, Dpp9, Dusp8, Ednrb, Egr1, Ell2, Enah, Epha2, Errfi1, Esam, Erf, Fam117b, Fam13a, Fam220a, Fermt2,
Filip1, Flnb, Flnc, Fosl2, Fpr2, Gabarapl1, Gdf15, Gimap6, Gimap8, Gm10259, Gm15280, Gm15542, GM26602, Gm3411, Gm3558, Gm9761, Gnl3, Gpat3, Grin2c, Gsta1, Gtpbp2, Hbegf, Helz2, Higd1b, Hivep1,
Hmcn2, Hsf1, Hsp90aa1, Hspa8, Hspb1, Il2rg, Il4ra, Insr, Itga1, Jak3, Jcad, Junb, Kcna5, Kif5b, Klf6, Klhl31, Kpna2, Kremen1, Lims2, Lman1l, Lnx1, Lnx2, Ly6a, Ly6c1, Ly6c2,
Lzic, Maff, Mafk, Map4k2, Gck, Mapt, Mast4, Mat2a, Mcf2l, Men1, Mgat4a, Mical2, Mical3, Midn, Mknk2, Mn1, Mrap, Ms4a6d, Myo1e, Myo9b, Mypn, Nedd9, Nfe2l2, Nfkb2, Nfkbiz, Nhlrc2,
Noct, Arc, Nova2, Nppb, Sf1, Nt5dc3, Nus1, Optn, P2rx5, P4ha1, Pakap, Pde4c, Pdpk1, Per1, Pfkp, Picalm, Pip5k1b, Plaur, Plekhg2, Plekho1, Rbp7, Ppm1e, Prkd2, Prnp, Prune2,
Ptgds, Ptgs2, Ptprr, Pvr, Rapgef1, Resf1, Rfx1, Rassf4, Rnf122, Rnf125, Zfp36, Robo4, RP24-560O24.2, Rusc2, Samd4, Sap30, Sbno2, Sec14l1, Sema3f, Sema7a, Serpine1, Sgip1, Sgms1, Shank3, Shroom3,
Sik1, Slc15a2, Slc15a4, Slc20a1, Slc25a25, Slc35f5, Slc38a2, Slc38a6, Slc39a14, Slc47a1, Slc4a8, Slfn5, Slmap, Smurf2, Snca, Snrk, Snrpa, Sorbs1, Spry4, Srf, St3gal1, Steap4, Stk40, Stox2, Stradb,
Tead1, Tgm2, Tlr4, Tlr8, Tmem140, Tmem144, Tnfaip6, Tnfrsf12a, Trib1, Trim25, Twf2, Uck2, Vegfa, Vsig2, Wwc2, Xirp1, Zbtb38, Zfp276, Zfp568, Zfp598, Zfp697, Zw10, Zyx

Down-regulated or lower (250):
Sema6c, Aff3, Olfml1, Gcfc2, Runx1t1, Fign, Zfp810, Zfp248, Efna5, Ago1, Cyp4b1, Cfap97, Abca8a, Fbn2, Phf11b, Klhl33, Ppp1r2-ps4, Hs2st1, Agtr1a, Cc2d2a, Gm14403, Aldh1l1, Gypc, Retnla, Adamts5,
Pdlim2, Fbxo9, Lepr, Smim1, Zfp442, Rbm3, Cers4, Lonrf1, Tnfrsf19, Axin2, Ano3, Zfp354c, Cabcoco1, Zfp763, Adamts7, Zfp788, Haghl, Rest, Cyp26b1, Setbp1, Marcks, Fads1, Fcgrt, Ncald, Agtpbp1,
Abca8b, Kcnh2, Fgf1, Naglu, Bdh2, Zfp141, Smad9, Mxra8, Lss, Fgf10, Mphosph9, Fgf2, Slc16a4, Ablim2, Cavin2, Atrip, Adra1b, Dapk2, Clec3b, Fam78a, Arhgef3, Smarcd1, Pcp4l1, Kcna2, Lum,
Col6a6, Cxxc4, Plp1, Kcnj3, Scrn1, Rftn2, Id2, Casp3, Ccbe1, Pcsk6, Zfp39, Pdp1, Dync2h1, Cd47, Gm14391, Penk, Nhsl1, Tubgcp5, Art4, Pabir2, Sall1, Spta1, Hpgd, Crhr2, Nr3c2,
Zfp606, Rps6ka5, Lonrf2, Rassf10, Smtnl2, Inmt, Nfib, Nipal2, P2ry1, Stra6, Pla2g2d, Scd2, Aqp4, Nat2, Cenpu, Cirbp, Hexb, Cacnb2, Zc3h6, Lrrc15, Sdc2, Cpne3, Tmem86a, Syde2, Naaa,
Timp2, Efnb3, Eid2b, Foxo6, Lefty1, Bmf, Rpl39-ps1, Dpf3, Aox3, Entpd5, Htra3, Cd248, Ptgfr, Zfp280b, Kcnj2, Ldlr, Slc40a1, Cpxm1, Rad51d, Meis2, Hlf, Bicc1, Cd209f, Plxdc2, Cdkn2c,
Lmo4, RP23-145I16.3, Med12l, Gm38393, Chp2, Gpt, Stat5a, Zfp994, Tgfbr3, Pcolce2, P3h4, Acsm5, Sft2d2, Cbx2, Ctsh, Islr, Hmgcs2, Igf1, Lrp4, Esr1, Abca12, Zfp120, Shpk, Colec12, Slc41a1,
Camk1d, Sned1, Cdh19, Ppp1r1b, Cox6b2, Ufl1, Dsg2, Zfp454, Tkt, Pgcka1, Mga, Ebf1, Fgf16, Rnf150, Slc45a4, Anpep, Uap1l1, Lrrc17, Elp6, Upf2, Atcay, Pltp, Rtn4rl1, Apoo-ps, Skida1,
Ccdc149, Foxp1, Mbp, Cygb, Fkbp10, Adamtsl4, Cerkl, Fbxo10, Idh1, Tppp, Gm20716, Maf, Zfp956, Maob, Arhgef17, Thrb, Zfp273, Scn7a, Angpt1, Ahnak2, Aspa, Eef2k, Cmbl, Pfkfb1, Snn,
Ppm1k, Bcl2l11, Slc7a2, Dip2a, Atl3, Gstt1, Nmnat3, Zfp521, Atad5, Sacs, Pdgfra, Hadh, Gpr22, Gm10288, Selenbp1, Folr2, Ptch1, Mlf1, Plcl2, Lrrc14b, Abcd2, Rp1, Sfrp5, Stc2, Wdr6

Gene list: Sunitinib Sorafenib Suggest Cardiotoxicity GSE98973 3
Study: GSE98973
